Organism: Homo sapiens
Source: Harmonizome dataset Carcinogenome Chemical Perturbation Carcinogenicity Signatures
Set type: small molecule perturbation
Association: gene-small molecule perturbation associations by differential expression of gene following small molecule perturbation
Measurement: gene expression by L1000 assay

Increased expression (101):
SNAP25, AGR2, ADO, NANOS3, PTGS2, SQOR, CNRIP1, WASF3, STMN2, CHEK1, STAP2, NSG2, TAC1, SYN1, SNAP91, SLC75A1, SYT1, MRFAP1L1, MAMLD1, GUF1, TSPAN6, DHRS2, ATP6V1G2, RBFOX1, APBB2,
RGS7, RNF4, ATP1A3, NOP14, DCTN4, GABRA1, RCOR3, NDUFV1, METTL18, SMYD3, TEFM, LGI1, VSNL1, SNX19, MGST3, VAPB, OBI1, SDHAF3, NAV3, MTMR6, THAP1, GNA15, GRAMD1B, APLNR, IGFBP4,
ZBTB38, TSC22D4, ADD1, PPCS, PUS3, NEK4, SCG3, APLP2, TMEM185B, IRX5, TRPM4, TMEM267, SV2B, MAEA, BATF3, BEX2, COQ8A, FADD, ADGRB3, CACNB2, ZNF586, RUNDC3B, PRG2, FKTN, SLC26A2,
ZNF510, FBXL4, GNG3, ZNF189, RNPEPL1, KDM2A, KCNE4, FIBP, MCRS1, CALCB, SLC12A5, PALS1, CSTF2T, CH25H, ZNF443, PIGG, CEP15, KCNAB2, FBXL5, SAMM50, SPA17, REPS2, KANSL1, TBC1D12, RAP1GDS1,
STARD13

Decreased expression (79):
DNAJA3 KRT14 S100A8 SGK1 PCNA YME1L1 CCNB2 FKBP4 TIMM17B DDRGK1 SUPV3L1 XPO7 TENT4A PLEKHA1 CD79B EFNA4 HSD17B1 ACAA1 CD53 SLC6A8 PANK2 DCN ADGRG6 FCN3 STAP1
HS2ST1 LOC102724428 IDH3B WASHC4 LYZ ZNF91 PPIB TMEM45A OSBPL10 SLC35A1 CDS2 AKR1C4 TMEM230 GDF5 MAVS NSFL1C ZNF750 RNF111 BDKRB1 HBG1 PRRX1 ACAN TLCD3A EIF2AK3 MOXD1
CXCL9 SH2D4A GBP2 ALOX5 GCH1 PRRX2 MARCO ABCG5 MACO1 WFDC1 TMEM140 KCNMB4 FCN2 GJA8 ADM RHAG ABI1 PLCG2 ALDOB SDC1 SLC35A2 HGD NDST2 EPHX2 G6PC1
VPREB3 CSPG4 CYP2E1 BLNK

Set: CRCGN017_MCF10A.WT.HP_24H:A23
ammonium-perfluorocaprylate 32.99 um perturbation at 24 h in MCF10A.WT.HP (Carcinogenome)
